Wildtype E2A Knockout Embryonic GSE154481 1
Homo sapiens, Enrichr library RNAseq Automatic GEO Signatures Human

Study: GSE154481
Set type: genes differentially expressed between conditions of a GEO RNA-seq study

Up-regulated or higher (250):
ABHD12B, ABI3, ACADVL, ACHE, ACOT11, ACP5, ACTG1P11, ACTG1P2, AGPAT2, AHNAK2, ALDOC, AP1S1, ARHGEF15, ARRB1, ATCAY, ATP1A3, ATP2A3, ATP5PD, AURKC, B2M, B3GNT7, BAG3, BCL3, BGN, BSCL2,
BST2, C19orf33, C1R, C2CD4B, C3, CACNG6, CAPG, CARD10, CBR3, CD63, CD74, CD79B, CDA, CDH23, CERCAM, CHCHD10, CHST8, CILP2, CKB, CLEC11A, CLIC1, CLIC6, COL6A1, COL6A2, COX6B1,
COXFA4L2, CPNE2, CPT1A, CRABP2, CRLF1, CRMP1, CSRP1, CST3, CTCFL, CTD-2369P2.12, CYTL1, DACT1, DHRS2, DLL3, DTX1, DUSP5, DUSP6, ECHDC3, EEF1A2, EGFL7, ELFN1, EMP3, ENTPD2, EPHB3, ERCC1,
ERFE, ETNK2, ETV4, EXOC3L1, EXOC3L2, F12, FAM110A, FAM229B, FBLIM1, FBLN2, FBXL16, FBXO17, FGD5, FGFRL1, FSCN1, FXYD5, GAL, GAL3ST1, GAMT, GAP43, GJA4, GPSM3, GPX3, GRM4, GSTO1,
GSTP1, HCN2, HDHD5, HHLA1, HIP1R, HLA-A, HLA-B, HLA-C, HLA-E, HMG20B, HSPA1B, ICAM3, IER2, IGFBP4, IGSF8, ITGA3, JAG2, JUN, KANK3, KCNN1, KREMEN2, KRT18, KRT8, KRT8P36, LBH,
LFNG, LGALS1, LMNA, LRRC4B, LRRC75A, MEIS3, MELTF, METRN, MMP17, MMP9, MSN, MT1E, MT1X, MT2A, MUC3A, MYO1F, NANS, NDRG1, NGFR, NLRP1, NOVA2, NPTX2, NPTXR, NQO1, OAZ2,
OGDHL, OLFML3, P3H1, PALM3, PCDHB5, PDE2A, PEBP1, PFN1, PGM1, PINK1, PITPNM1, PKM, PKP3, PLA2G6, PLCD1, PLCD3, PLEKHA4, PLEKHG4, PPFIBP2, PPP1CA, PSMB8, PTP4A3, PTPN6, PTPRN, PYGL,
RAC2, RASAL3, RASD2, RASGRP2, RASIP1, RASL11B, RBP1, RCN3, RHBDF1, RIPOR1, RPL10, RPL18, RPL18A, RPL3, RPS10, RPS14, RPS18, RPS29, RPS3, S100A10, S100A13, SCGB3A2, SCRN2, SEMA6A, SERPINE1,
SERPINH1, SFN, SFRP2, SHISA2, SLC13A5, SLC2A1, SLC39A4, SMAD7, SMIM24, SNAI1, SNCG, SP5, SP6, SPATA20, SPINT1, SPOCK2, STAT5A, SULF1, SUN2, TAGLN2, TCL1B, TGFB1, THUMPD3, THY1, TIE1,
TIMP1, TKT, TMC6, TMEM256, TMEM54, TMEM59L, TNFRSF1B, TNFSF9, TOX2, TRIML2, TRPV4, TUBA1C, TUBB2A, TUBB2B, TUBB3, TUBB4A, TUBB4B, UAP1L1, UCKL1, VAMP5, VAV1, VGF, WFDC2, WNK4, ZDHHC22

Down-regulated or lower (250):
AASS, ABCE1, ACTG2, ACVR2B, ADCY2, ADM, AHCTF1, AKAP12, ALMS1, AMOTL2, ANK2, ANK3, ANOS1, APBB2, ARHGAP21, ARHGAP28, ARHGAP5, ASAP1, ASNS, ASTE1, ATP10B, ATP11A, ATP13A3, AUTS2, BCAT1,
BCLAF1, BLTP1, BLTP3A, BPTF, C21orf91, CALD1, CAVIN3, CBR1, CCN2, CDH2, CDH6, CDK13, CEBPZ, CEMIP2, CER1, CGNL1, CHAC1, CHD7, CLIC4, CNOT1, COBL, COL11A1, COL2A1, COL3A1, COL8A1,
COL9A3, CRIPTO, CTSF, CTTNBP2, CXCL5, DAPK1, DDR2, DDX3X, DEK, DENND4C, DHX36, DICER1, DMXL1, DNAJC13, DPYSL3, DST, EDNRB, EEA1, EIF2AK4, EIF2S2, EIF3A, EIF4G2, EIF5B, EMX1, ENPP1,
ENTREP1, EP300, FAT1, FGF2, FGFBP3, FKBP11, FLT1, FOXO1, FRAS1, GALNT7, GARS1, GCNT4, GOLGB1, GPC3, GPC4, GPR176, GREM1, GTF2I, HEATR1, HECTD1, HERC1, HIP1, HS6ST2, HTR7, IARS1,
IGF2BP3, IGFBP5, IQGAP1, IRX2, ITGAV, ITSN1, JAKMIP2, JMJD1C, KIDINS220, KIF5C, KLHDC7A, KMT2C, LARS1, LATS1, LHFPL6, LPL, LRBA, LRRN1, LTBP2, MACF1, MAGI1, MAMDC2, MAP1B, MDN1, METTL8,
MIB1, MKI67, MME, MMP24, MPDZ, MRPL3, MTHFD2, MYH10, MYL11, MYO10, NAP1L3, NARS1, NBEA, NCOA2, NCOR1, NEBL, NLGN4X, NNAT, NPTX1, NSD1, NT5C2, NUDT16, OTX2, PDGFRB, PDS5A,
PHETA2, PKP2, PLS3, PLXDC2, PODXL, PPP1R12A, PPP1R9A, PREPL, PRKDC, PROM1, PRTG, PSAT1, PSIP1, PSME4, PTBP2, PTPN13, PTPN4, QSER1, R3HDM1, RABGAP1L, RAI14, RANBP2, RARRES2, RASGRF2, RGS5,
RIPOR2, ROR1, RPS4Y1, RSF1, SDC2, SENP6, SEPTIN11, SERPINB9, SETD2, SETD5, SFRP1, SH3BP4, SHISA9, SHLD2P1, SHLD2P3, SLC16A1, SLC38A1, SLC38A2, SLC39A10, SLC7A11, SLC7A5, SMAD5, SMC3, SMCHD1, SMG8,
SNTB1, SON, SORBS2, SOX3, SPATS2L, STC1, SYNE2, TAGLN, TAOK1, TARS1, TASOR2, TCEA1P2, TCF12, TCF3, TEAD1, TEK, TENM3, TJP1, TMEM178B, TNKS2, TNPO1, TNRC6A, TOP2B, TP53BP1, TPM1,
TPR, TRIM24, U2SURP, UBR4, UBR5, USO1, USP24, USP47, USP9X, UTP20, UTRN, VPS13B, VPS37B, WNK1, WWC2, XPOT, ZBTB44, ZFYVE16, ZIC2, ZIC5, ZMYM4, ZMYND8, ZNF532, ZNF638, ZNF778
